Organism: Mus musculus
Source: KnockTF
Method: differential expression after knockdown or knockout of a transcription factor or cofactor; direction is not given

Most changed genes, in the source's order (500):
Cryaa, Cryba1, Crygs, Cryab, Abcc9, Crygb, Crybb3, Trap1a, Irf6, Scx, Bpifa1, Lman1l, Crygn, Klra15, Cryba2, Crybb1, Krtap8-1, Eya4, Inhba, Sall3, S100a4, Cryba4, Tnnt3, 2310030G06Rik, Hrh4,
Art4, Ntn1, Plvap, Timm8a2, Cmtm2a, Aqp2, Mag, Dusp15, Eras, Gja3, Ankrd27, Slc26a1, Krtap6-7, Ntf3, Pla2g4a, Pate4, Tmem184a, Fpr-rs3, S100a9, Tex11, Dio1, Or52z1, Ugt2b38, Chrdl2, Klk7,
Gabrq, Mpz, Nbl1, Cpz, Leap2, Krtap3-1, Mcpt2, Angptl1, Mbl2, Cybb, Nanog, Tmem82, Ca1, Cyp2b13, Uts2r, Naip2, Gja4, Vmn1r42, Spz1, Psmb8, Psmb9, Pkdrej, Cd5l, Vmn1r15, Catsper1,
Ube2d2b, Dram1, Cldn23, Crybb2, Msx2, Bcl2l15, Upb1, Barx1, Hsf2, P2ry6, Omd, Prl, Akap7, Snai2, Abcc6, Aym1, Clrn3, Htr7, A630072M18Rik, Evx1, AU021092, Spmip5, Aldh1a7, Tc2n, Zp3r,
Slfn4, Defb8, Ifi47, Slc39a4, Fcgbp, Vnn1, Mxd1, Mog, Cdh1, Lix1, Prima1, Lep, Mmp13, Pcdhb5, Slc17a3, Il10, Hba-x, Kcnj5, Wfdc1, Il17b, Cuzd1, Hoxd9, Lst1, Crygd, AF067063,
Ms4a2, Dnase1, Pf4, Slco1c1, Mmp12, Icam2, Epx, Tor4a, Rpe65, Cd200r1, Fcgr4, Myf5, Ccdc80, Lpar3, Znrf4, Maf, Nid1, Uncx, Col1a2, Rpp25, H2-Q2, Sh2d1a, Cox8b, Clcn1, Foxi1,
Rxfp2, Usp17la, Foxa2, Anxa1, Tm4sf20, Sema3c, Col13a1, Ccl1, Art2b, Fabp6, Carns1, Neurod6, Folr1, Eppk1, 1700129C05Rik, Apob, Ces2a, Mnd1, Nebl, 1700018B24Rik, Col11a2, Cts8, Ptk2b, Zfp287, Card14,
Chst3, Postn, H2-Q5, Mgl2, Cela2a, Xk, Gjc3, Foxg1, Svep1, Glipr1l2, P2rx5, Tnfrsf17, Gfra3, Piwil1, Igdcc3, S100a14, Rtp3, Bmal2, Abcc3, Lsm14a, Spag6, Serpine1, Cd209g, Bmp4, Asb14,
Gata1, Vmn1r47, Kctd4, Pdcd1lg2, Mas1, Orm1, Cps1, Wfdc5, Nnmt, Il1rl1, Scnn1g, Cyp3a16, Acer1, Itga8, Sprr1b, Tcam1, Prl3d1, Ddx60, Pcdhb8, Spam1, Ccnb3, Fyb1, Adam28, Agap2, Lipf,
Traf1, Adam7, Elane, Tas2r105, Igfbp7, Cntnap1, Orc1, Cyp4a31, Ankrd2, Pknox2, Artn, Dcc, Plac1, Nr0b1, Cnr2, Defb35, Serpinb7, Dmrt2, Slco6b1, Trpm8, Lama4, 1700029F12Rik, Capza3, Saxo4, Trim6,
Ca6, Tfpi2, Sult1e1, Angptl3, Thbs3, Capn9, Fam227b, Isoc2b, Krtap19-5, Or11h4, AI661453, B130024G19Rik, Asb11, Gja8, Fbxo43, Rnf186, Evpl, Hoxa13, F3, Wif1, Wnt6, Foxd3, Akr1c13, Tnnc2, Cldn9,
Abi3bp, Cabp4, Vil1, Ucn, Kcnk4, Gbp3, Gpr132, Ghdc, Fgg, Tulp2, Ces1f, Rragd, Ky, Adra1b, Tdrd1, Scube2, S100a6, Fabp9, Serpinb1b, Rasgrf2, Myh2, Hs3st3a1, Timp1, Gja1, 4932441J04Rik,
Kcnq5, Pof1b, Ninj2, Adam26a, Adamdec1, Osbpl10, Cyp2d9, Ankrd12, Hormad1, Irs3, Ifnab, Rab38, Tcf23, Tcea3, Pcolce, Ifna11, Mall, Psapl1, Defb2, Cdk6, Khdc1a, Selplg, Grid2ip, Serpinb6c, Habp2,
Pafah2, Cd27, Reg2, Ctla2a, Cd40lg, Or10a4, Slc2a10, Hsd3b1, Zbtb32, Slc26a4, Cyp4f18, Lpin3, Spry4, Mme, Chml, Ccr2, Gcc2, Svs3a, H2-DMb2, Hapln1, Klk11, Duoxa1, Scgb2b27, Tnfrsf25, Dixdc1,
Wnt16, Sprr2i, Astn2, Aqp1, Col3a1, Angptl7, Reg3a, Ccl22, Il5, Nr1h4, Osbpl6, Il21, Plg, Cyp2g1, Met, Adh4, Ckmt2, Rara, Fhl2, Nkx2-2, Ammecr1, Smc1b, Pdzd9, C8g, Rab25,
Armc12, Krtap6-3, Cep164, Atp6v1b1, Defb9, Efna2, Fgf22, Barhl1, Cryga, Arc, Kera, Wnt3, Susd2, Reg4, Apof, Mipol1, Slc22a7, Cd14, Tmem144, Tmed11, Slc5a8, Srgap1, Acsm1, Hmx2, Smpx,
Cxcl10, Gjd2os, Abcc2, Agt, Lefty1, Ikzf1, Dlx6, Derl3, Pi15, Degs2, En1, Cyp2d10, Islr, Or4e5, Irak4, Calcb, Mcpt4, Aqp4, Aoah, Hmgcs2, Ncoa2, Klra1, Bhlhe40, Defb5, Gfap,
Amh, Ddo, Syt3, Sntg1, Cst5, Aldob, Vamp1, Vsx1, Spn-ps, Slc30a3, Foxh1, Il25, Socs1, Rbpjl, Map3k7cl, Gtf2a1l, Optc, Lcn3, Kcnk13, Dcpp1, Ms4a6b, Ifi27l2a, Tmem106a, Pon1, Tnfrsf18,
Avp, Gpr83, Slc22a29, Cdc42ep5, Col19a1, Itpr3, Avpr1b, Hoxc9, Col5a3, Bmp15, Maff, Zfp948, Spp2, Arap3, Nkx6-1, Stap1, Clec10a, Klra5, Stk32b, Rhox9, Ca15, Pdcd1, Mfsd6l, Mia, Pla2g2e,
Gbp8, Col4a2, Zc3h12a, Slc22a3, Ceacam14, Matk, Slit1, C8b, Gdf9, Nlrp5, Baalc, Oas1h, Creb3l4, Ca5a, Tsix, Scn4a, Enpep, St8sia1, Gsx1, Amdhd1, Drd2, Cyp4f14, Tnf, Tnp1, Cacnb2

Perturbed factor: Nhlh2 (DataSet_11_092)
